Gene set: Genes Down-Regulated In Expression In HSALR 20B Myotonic Dystrophy Mice Treated With ASO 445236 Vs WT Mice GSE38962
Species: Homo sapiens
Database: Enrichr library HDSigDB Human 2021
Study: GSE38962
Set type: gene signatures collected for Huntington's disease research
Resource: https://www.hdinhd.org/

Genes (71):
- ABCA6 (ATP binding cassette subfamily A member 6)
- ABCA8 (ATP binding cassette subfamily A member 8)
- ANGPTL1 (angiopoietin like 1)
- AOC2 (amine oxidase copper containing 2)
- APOO (apolipoprotein O)
- AVIL (advillin)
- BHLHE22 (basic helix-loop-helix family member e22)
- BMP1 (bone morphogenetic protein 1)
- CAVIN3 (caveolae associated protein 3)
- CCR9 (C-C motif chemokine receptor 9)
- CEACAM1 (CEA cell adhesion molecule 1)
- CEACAM5 (CEA cell adhesion molecule 5)
- CEACAM6 (CEA cell adhesion molecule 6)
- CEACAM7 (CEA cell adhesion molecule 7)
- CLU (clusterin)
- COX7B2 (cytochrome c oxidase subunit 7B2)
- CXCL12 (C-X-C motif chemokine ligand 12)
- CYP20A1 (cytochrome P450 family 20 subfamily A member 1)
- DEFA5 (defensin alpha 5)
- DFFA (DNA fragmentation factor subunit alpha)
- DKK3 (dickkopf Wnt signaling pathway inhibitor 3)
- FUT8 (fucosyltransferase 8)
- GBA2 (glucosylceramidase beta 2)
- GDNF (glial cell derived neurotrophic factor)
- HS3ST1 (heparan sulfate-glucosamine 3-sulfotransferase 1)
- HTRA1 (HtrA serine peptidase 1)
- IGSF5 (immunoglobulin superfamily member 5)
- KCNAB1 (potassium voltage-gated channel subfamily A regulatory beta subunit 1)
- KLRB1 (killer cell lectin like receptor B1)
- LIMS2 (LIM zinc finger domain containing 2)
- LPAR6 (lysophosphatidic acid receptor 6)
- LTBP4 (latent transforming growth factor beta binding protein 4)
- MARS1 (methionyl-tRNA synthetase 1)
- MDH2 (malate dehydrogenase 2)
- MMP9 (matrix metallopeptidase 9)
- MRPL43 (mitochondrial ribosomal protein L43)
- NCBP3 (nuclear cap binding subunit 3)
- NID1 (nidogen 1)
- NID2 (nidogen 2)
- NKX2-1 (NK2 homeobox 1)
- OR4C6 (olfactory receptor family 4 subfamily C member 6)
- OR6B2 (olfactory receptor family 6 subfamily B member 2)
- OR6B3 (olfactory receptor family 6 subfamily B member 3)
- OVGP1 (oviductal glycoprotein 1)
- P2RX1 (purinergic receptor P2X 1)
- PLEKHB1 (pleckstrin homology domain containing B1)
- PSG1 (pregnancy specific beta-1-glycoprotein 1)
- PSG3 (pregnancy specific beta-1-glycoprotein 3)
- PSG4 (pregnancy specific beta-1-glycoprotein 4)
- PSG6 (pregnancy specific beta-1-glycoprotein 6)
- PSG7 (pregnancy specific beta-1-glycoprotein 7)
- PSG8 (pregnancy specific beta-1-glycoprotein 8)
- PSG9 (pregnancy specific beta-1-glycoprotein 9)
- RFXAP (regulatory factor X associated protein)
- RIPK2 (receptor interacting serine/threonine kinase 2)
- SEPTIN8 (septin 8)
- SERPINI1 (serpin family I member 1)
- SIPA1L1 (signal induced proliferation associated 1 like 1)
- SMYD2 (SET and MYND domain containing 2)
- SOCS2 (suppressor of cytokine signaling 2)
- ST6GAL1 (ST6 beta-galactoside alpha-2,6-sialyltransferase 1)
- SYTL2 (synaptotagmin like 2)
- TADA3 (transcriptional adaptor 3)
- TGFB1I1 (transforming growth factor beta 1 induced transcript 1)
- TIMM10B (translocase of inner mitochondrial membrane 10B)
- TMEM51 (transmembrane protein 51)
- TOPBP1 (DNA topoisomerase II binding protein 1)
- TPST1 (tyrosylprotein sulfotransferase 1)
- VAV3 (vav guanine nucleotide exchange factor 3)
- VGLL4 (vestigial like family member 4)
- ZG16B (zymogen granule protein 16B)
